# CPC009 MCF7 24H-BRD-K77547920-10.0

Organism: Homo sapiens
Source: Enrichr library LINCS L1000 Chem Pert
Set type: genes differentially expressed after treatment with a drug or compound
Resource: https://clue.io/

Up-regulated or higher (135):
AASS, ABCA1, ABCA5, ABCA6, ACOX3, ACTG1, ADCYAP1, ADRA1A, AGRN, AHNAK, AK2, AKAP9, ALDOB, AMT, AMZ2, ANKRA2, ANKRD12, ANP32A, ANXA2P1, ANXA2P2, APBB2, APEH, APOA1, APOE, ARHGAP25,
ARHGEF3, ARPC2, ASB4, ASRGL1, ASXL2, ATRAID, B3GALT1, B9D2, BAP1, BBS4, BHLHE40, BHMT, BNC2, BRCA1, C11ORF48, CACFD1, CACNG4, CACNG5, CAPZA2, CAV2, CCR9, CD81, CDC40, CDH15, CDHR1,
CELF3, CEP68, CEP72, CFH, CHD1L, CHPF2, CLEC4M, CLN3, CLU, COL1A1, CRAT, CRBN, CREB1, CREB3L1, CSPG5, CTBS, DNAI2, DNASE1L1, DYNC2LI1, ECD, EDEM3, ELL, ENSA, EP300, EPHA3,
ERGIC3, ERLIN1, ESD, ESR1, FAM149B1, FBLN1, FBXL12, FGF5, FOXRED2, GAS2, GCAT, GFI1, GRID2, GRN, GSTM1, HEBP1, HEMK1, HLF, HLTF, HNF4G, HNRNPH2, HSPA13, IFT122, IL16, ILK,
INTS3, JPT2, KCNK7, KNL1, KRT12, LOXL1, LYRM1, MAIP1, MBNL2, MIA2, MPC2, MPIG6B, MVB12B, NOSIP, OLFML2B, PKP3, PLEKHH3, PMM2, PROS1, PTK2B, RBMX, REEP5, SH3BP5, SMC1A, SPACA9,
SPP1, SYNGR3, SZRD1, TANC2, TANK, TMEM258, TP53, UBQLN2, VWA7, XYLB

Down-regulated or lower (155):
AASDHPPT, ACTB, ACTR5, ADAM5, ADGRA2, ADK, AFF1, ALAD, ALDH3B1, ALDOA, AMD1, ANK1, ANKHD1, ANKLE2, ANKRD13C-DT, ANKRD2, ANKRD27, ANKRD36BP2, APAF1, APPBP2, ARAP3, ARHGDIB, ARIH2, ARL1, ARL6IP4,
ARMC8, ASB1, ASMT, ASPN, ASTN1, ATP2A3, ATP6V1D, ATP8B2, ATP9A, BAD, BAHD1, BCL6, BTN3A1, CACNG1, CACYBP, CAPN3, CAPNS1, CAPRIN1, CASP10, CBLB, CCNC, CCR1, CD24, CD320, CD47,
CD7, CD80, CD84, CDC16, CDC25A, CDH18, CDK16, CDKL5, CES3, CLCNKB, CLEC5A, CNIH1, CNOT4, COA1, COPS7B, COPS8, COX7A2, COX7B, CRYBB1, CTRL, CTTN, CYP51A1, DAXX, DCAKD, DEGS1,
DICER1, DPM3, DUSP3, EBP, EID1, ERG28, ETF1, FBRS, FOLH1, FRZB, FTSJ1, FUT2, FZR1, GABBR2, GABPB1-IT1, GABRA5, GAPDH, GAR1, GAS7, GFI1B, GINS3, GPATCH3, GPLD1, GPR161, GRK3,
GUCY1A2, H2AC8, H2BC8, HAUS7, HNRNPC, HPCA, HROB, IFFO1, IL1R1, IPO13, KIFBP, KLF15, LAMP1, LBR, LRRC41, LSR, MIF, MPP3, MSH6, MTCL1, MYL9, NR4A3, NRG1, NRIP3, NRP1,
OGDH, OXCT1, PAFAH1B3, PIGF, PIP4K2B, POP4, PPP1R14B, PPP2R5B, PRMT8, PSMB10, PSME2, QTGAL, RAB27A, RAB31, REEP4, ST3GAL5, STAT5B, SYP, TAOK2, TFDP1, TGFBR2, TIMM17B, TOR1A, TOX4, TRAM2,
TRAPPC6A, TSPAN4, WBP1L, ZKSCAN4, ZNF132
